ZNF526
Homo sapiens, CM4AI KOLF21J CRISPRi Gene Perturbation Atlas, Harmonizome

Up-regulated genes (210):
ABCA10 ACP4 ACTL10 ADAD2 ANKRD13C ANKRD55 ARHGEF18 ARHGEF3 ASGR2 B3GALNT1 BCDIN3D C1GALT1 C1QL2 C1QL3 C8orf48 CATIP CBX6 CC2D2B CCDC34 CCDC39 CCDC40 CD164 CD300LF CD5 CEACAM16
CENPW CFAP97 CLEC18B CNTN6 COPS8 CPB1 CRTC3 CRX CWF19L2 CXorf65 CXXC4 CYP26B1 DCT DDIT4 DDRGK1 DERPC DMBX1 DRICH1 DSG3 DYDC2 ELOA2 ENTHD1 EPX ERP27 EXOC3L1
FAIM2 FAM221B FAM9B FHL3 FOXN2 FUT9 GAD2 GAGE10 GARIN1A GBX2 GC GJB6 GLT1D1 GLYATL1B GNLY GOLGA6L10 GYPB GYPE H4C13 HBA1 HDHD3 HLA-DQA1 HMGB4 HPR HTD2
HTR6 IGF2 IL18 IL31RA IRF3 ISLR2 ITGA10 KCNK5 KLHL41 KRT3 KRTAP10-6 KSR2 LIF LIG4 LOC122526780 LOXHD1 LPO LRRC26 LY6G5C LY6L MAP1LC3B2 MAP3K19 MARCHF11 MC5R MEI1
MLH1 MNX1 MORC1 MS4A14 MUC17 MYOC NAA80 NHLRC4 NLRC4 NOCT NOD2 NRIP2 NUP50 NXPH3 OR10G3 OR2AG1 OR56A4 OR9H1 OR9Q1 ORM1 ORM2 OSBPL5 OSTN OTOP2 PABPC1L2B
PABPN1 PAX5 PAXIP1 PHOX2A PIWIL1 PKHD1L1 PLEKHA7 PNPLA7 PODXL2 POF1B POLR3H POU5F1B PPEF2 PPP1R27 PPP6R3 PRPS1 PRTG PTPA PTTG2 RAB36 RALGDS RASAL3 RASGRP3 RFPL2 RLBP1
RNF112 ROBO4 RORB RPEL1 RPL26 RPL37A RPL5 RSAD2 SCARA5 SERPINB2 SFTA2 SHCBP1L SIGLEC15 SLC1A6 SLC22A10 SLC22A8 SLC22A9 SLC23A3 SLC25A46 SLC6A12 SLC9B2 SMCO2 SMCO3 SMIM38 SMPX
SPAG8 SPATA31H1 SPEGNB SPEM3 SPG7 SPRR2A SYNPR TAS2R13 TGM7 THSD1 TM2D2 TMEM270 TNFSF10 TRIB3 TRIM31 TRPC5 TRPV5 TSHZ1 TSHZ3 TSPAN32 TTC36 TTC38 TTC9B TTLL7 UCP3
UNC5CL UNC93A VSIG10L2 WFDC13 XRCC6 ZMYND10 ZMYND15 ZNF506 ZNF599 ZNF98
